Organism: Homo sapiens
Source: Harmonizome dataset LINCS L1000 CMAP Chemical Perturbation Consensus Signatures
Set type: small molecule perturbation
Association: gene-small molecule associations by differential expression of gene following small molecule perturbation
Measurement: gene expression by L1000 assay

Increased expression (219):
RRAGA, NCAPD2, PEG3, TEX2, RPS6KB1, KIDINS220, HMGN1, RHOT1, FUT9, SLC35E2B, TUT4, REPIN1, C22orf46P, RAD21, DHX32, GPSM3, MACROH2A1, CLEC4M, GABRB1, SMC4, DEPDC1, ATP5F1B, DMXL2, WASHC5, UBE2G1,
ROCK1, SLC1A1, ATP6V1A, GLS2, USP16, GLE1, DLG3, TNRC6B, ZNF227, ZBTB5, ATP5PF, UBE2Q1, SLC6A16, PRUNE1, KCNB1, EIF4H, TOPORS, ATP4B, TARDBP, ST13, DBT, BUB1B, CEP104, RAF1, RXRA,
API5, HDAC2, POLDIP3, PPP4R3A, TOX3, SOSTDC1, ZNF74, MBD4, RBM4B, CD101, PIAS1, DHFR, CNR1, COX8A, CRKL, CAMK2G, SMC2, ATF7IP, GGA3, ZSCAN31, OSBPL11, BECN1, UGT2B17, MAGEA8, PUM1,
RUBCNL, CITED2, RAB6A, TJP1, MORC3, P2RY10, SPOP, ZNF235, PDE8B, CKAP2, TPX2, ATP10D, LRRC14, HDHD5, SMARCA2, RNF114, CBFA2T2, CATSPERB, KCNN2, NOTCH4, ANKS1B, RPN2, PPIA, NAXD, SYPL1,
SLITRK2, MTMR4, P2RY1, PTPRJ, KDM4C, CD8A, SLC20A2, EPHX2, GRHL2, TCEAL2, ARHGEF26, ATAD2, CTLA4, MVB12B, KIF5B, KCNN3, LRRC59, GSE1, NTNG1, APOBEC3G, SEPTIN4, YWHAQ, MYO5A, IFNA14, MAOA,
MPO, RPAP2, NEK2, RIBC2, PIK3R3, CKAP5, CETP, WRAP73, MELK, RPUSD2, DPP6, KCNQ1, GNG3, CSNK1A1, DGCR11, SRRM1, IMMT, INTS8, EIF3D, GABBR1, GPRIN2, PRPSAP1, ALDH9A1, CCR1, DNMT1,
NEU3, FEM1B, DNAJA1, STRAP, GPR183, PPP1CC, RAB3GAP1, ZNF204P, NDUFB4, KLRG1, PKD1, SON, YBX1, PCDH9, PEX1, WDR26, TPP2, KTN1, CDK8, RC3H2, ACSM3, SCUBE3, UCP1, CCT2, ANP32A,
NBPF10, LYST, RPS4X, MAPRE1, SPDL1, CEP76, RSU1, NCAPG2, PLEKHB1, COLEC10, APOOL, DGKG, DEPTOR, MAP2K1, COPB1, GPM6A, ITIH4, WASF2, SRSF11, ARL2BP, CCL23, FOXE3, ASF1A, SSBP3, ZNF214,
PBX3, CAPN1, CCT8, GRAMD1C, COPA, PYCR1, RRP1B, RGP1, TMEM255A, USP24, LHFPL2, ASIC3, LGR5, DAP3, CWC25, LDB1, USP15, FARP1, ABCA1

Decreased expression (222):
NUP93, MCUR1, WDR43, BIN3, APOLD1, CCN2, SMAD3, SULT1C2, PPRC1, ACADL, SRPX2, ANPEP, IGF1R, MRPL52, CACNA1S, MCMBP, RUNX1, ICAM2, LIF, SLC12A7, GCFC2, DNASE1L1, BATF3, KLHDC4, LAMC2,
UBL4A, TOMM34, NOP14, GOLT1B, SERPINA1, ZMAT4, MAFF, HYI, ZNF593, SFXN3, TLCD3A, PXDC1, FOSL1, BABAM2, CDK16, CHMP6, TM4SF1, PDGFA, EGR1, SLC1A7, CCN4, SAP30BP, FANCA, ACVR1, GNA15,
OR10H1, EBNA1BP2, ALDH1A3, KCNJ9, ZBTB24, IER3, TUBA8, DNPEP, TEX264, DUSP6, NAA10, LAGE3, UTP14A, PDE1A, VSX1, P3H4, DRAM1, BHLHE40, NXT1, RDH14, LRRC20, NAB1, NPAS2, SLC35H1, LRRC32,
HPSE2, SFN, GSDMD, AGMAT, HAUS7, SLC20A1, CRYBB3, MAST4, ST20, POLR3C, RPL3L, DKK1, LINC01565, TNFRSF4, BRD9, MCL1, PNMA2, ITPKC, PRPH2, SLC68A1, SLC12A4, BYSL, DDC, SPRY2, KRT1,
IL32, ABL2, IFNGR2, TNFRSF10C, SEC24C, LAMB3, TMEM140, IFI35, FBLN2, MFAP4, NHP2, CDCA4, SPIDR, VEGFD, MMP2, RFXANK, NNMT, RNF126P1, FARS2, LMCD1, CDHR5, GMPPA, RHOQ, NR4A1, ACKR3,
APOBEC3F, CAVIN3, NDUFS6, TMEM208, TNNT3, ABHD2, LMX1B, UPK3A, TMEM185B, PEX10, SEM1, LSM6, PUS1, GLB1, KRT4, HTR3A, BATF, ACSM1, SLC10A3, NRL, NEUROG1, TRIM29, FRAS1, PANX1, MBD1,
SCNN1D, INO80B, AHNAK2, GALNT6, AREL1, S1PR2, BDH2, AMDHD2, WDR13, MTG1, MAP4K3, SCCPDH, PCDHA5, PPP3CC, GPD1, TSSC4, SPINT1, SORBS3, CXCL14, RNF25, ATIC, ERAP1, SPPL2B, RHOC, BCAS3,
MYH7, TNFAIP6, CLDN3, IBA57, NEURL1, SLC15A1, FBXW4, LXN, FGF17, ATP9B, EXOC3, DYNC2LI1, LSM5, PQBP1, PHC2, SDC4, POMT2, ANKRD40, TMEM267, NFKBIE, IL22, FBXO22, CREB5, NFKBIA, CYP26B1,
NR2F6, CCL2, ABHD14A, CDHR2, DUSP5, TNFRSF12A, PDCD2, CLCF1, EBF2, DUX4L8, KRT84, RNF24, SLC16A8, WNT11, PLIN2, ESPN, ABCA5, SPON2, BACE2, PAK1IP1, GAA, FAM3A

Set: BRD-K33951208
